Abiraterone acetate_HT-29
Homo sapiens, Harmonizome dataset Tahoe Therapeutics Tahoe 100M Perturbation Atlas

Abiraterone acetate perturbation in HT-29 cell line (Tahoe Therapeutics)

Set type: drug perturbation
Association: gene-drug perturbation associations by differential expression of gene following drug perturbation
Measurement: gene expression by RNA-seq

Increased expression (100):
- ITPKC (inositol-trisphosphate 3-kinase C)
- NAMPT (nicotinamide phosphoribosyltransferase)
- PPP1R15A (protein phosphatase 1 regulatory subunit 15A)
- EEF2 (eukaryotic translation elongation factor 2)
- TXNRD1 (thioredoxin reductase 1)
- EZR (ezrin)
- HNRNPA2B1 (heterogeneous nuclear ribonucleoprotein A2/B1)
- GCLC (glutamate-cysteine ligase catalytic subunit)
- HSP90AB1 (heat shock protein 90 alpha family class B member 1)
- HSP90B1 (heat shock protein 90 beta family member 1)
- ST14 (ST14 transmembrane serine protease matriptase)
- TNFRSF10B (TNF receptor superfamily member 10b)
- ADARB1 (adenosine deaminase RNA specific B1)
- EIF1 (eukaryotic translation initiation factor 1)
- SPTBN1 (spectrin beta, non-erythrocytic 1)
- APLP2 (amyloid beta precursor like protein 2)
- CALR (calreticulin)
- GOLGB1 (golgin B1)
- ACACA (acetyl-CoA carboxylase alpha)
- RERE (arginine-glutamic acid dipeptide repeats)
- RPL13A (ribosomal protein L13a)
- OGA (O-GlcNAcase)
- HNRNPDL (heterogeneous nuclear ribonucleoprotein D like)
- HYOU1 (hypoxia up-regulated 1)
- CANX (calnexin)
- EIF4H (eukaryotic translation initiation factor 4H)
- RB1CC1 (RB1 inducible coiled-coil 1)
- XPO1 (exportin 1)
- TAF15 (TATA-box binding protein associated factor 15)
- ZC3H15 (zinc finger CCCH-type containing 15)
- RPL5 (ribosomal protein L5)
- MATR3 (matrin 3)
- BRD2 (bromodomain containing 2)
- FN1 (fibronectin 1)
- LRBA (LPS responsive beige-like anchor protein)
- UBXN7 (UBX domain protein 7)
- ATF3 (activating transcription factor 3)
- JUP (junction plakoglobin)
- HSP90AA1 (heat shock protein 90 alpha family class A member 1)
- WNK1 (WNK lysine deficient protein kinase 1)
- NACA (nascent polypeptide associated complex subunit alpha)
- HNRNPH1 (heterogeneous nuclear ribonucleoprotein H1)
- PLEC (plectin)
- TRAPPC9 (trafficking protein particle complex subunit 9)
- RALGAPA2 (Ral GTPase activating protein catalytic subunit alpha 2)
- TPM3 (tropomyosin 3)
- RPS19 (ribosomal protein S19)
- RBM33 (RNA binding motif protein 33)
- YTHDC1 (YTH N6-methyladenosine RNA binding protein C1)
- HERPUD1 (homocysteine inducible ER protein with ubiquitin like domain 1)
- HOXB3 (homeobox B3)
- CLDN4 (claudin 4)
- NUMA1 (nuclear mitotic apparatus protein 1)
- HMGB2 (high mobility group box 2)
- NEDD4L (NEDD4 like E3 ubiquitin protein ligase)
- RPLP1 (ribosomal protein lateral stalk subunit P1)
- ARL5B (ARF like GTPase 5B)
- GATAD2B (GATA zinc finger domain containing 2B)
- KIDINS220 (kinase D interacting substrate 220)
- PLAUR (plasminogen activator, urokinase receptor)
- GFPT1 (glutamine--fructose-6-phosphate transaminase 1)
- MBNL2 (muscleblind like splicing regulator 2)
- SSR1 (signal sequence receptor subunit 1)
- PDIA4 (protein disulfide isomerase family A member 4)
- NDUFB9 (NADH:ubiquinone oxidoreductase subunit B9)
- TNRC6A (trinucleotide repeat containing adaptor 6A)
- NECTIN2 (nectin cell adhesion molecule 2)
- LUC7L3 (LUC7 like 3 pre-mRNA splicing factor)
- PHF20L1 (PHD finger protein 20 like 1)
- OCLN (occludin)
- BCAS3 (BCAS3 microtubule associated cell migration factor)
- RPS13 (ribosomal protein S13)
- TOR1AIP2 (torsin 1A interacting protein 2)
- ARL15 (ARF like GTPase 15)
- XRN1 (5'-3' exoribonuclease 1)
- NFKBIZ (NFKB inhibitor zeta)
- SRRM2 (serine/arginine repetitive matrix 2)
- AFDN (afadin, adherens junction formation factor)
- SURF4 (surfeit 4)
- ESRP1 (epithelial splicing regulatory protein 1)
- TNIP1 (TNFAIP3 interacting protein 1)
- ANXA11 (annexin A11)
- RAPGEF5 (Rap guanine nucleotide exchange factor 5)
- LMNA (lamin A/C)
- RFX3 (regulatory factor X3)
- UBE2D3 (ubiquitin conjugating enzyme E2 D3)
- TMTC2 (transmembrane O-mannosyltransferase targeting cadherins 2)
- DSCAM (DS cell adhesion molecule)
- LOC112694756 (uncharaterized LOC112694756)
- MANBA (mannosidase beta)
- VPS13A (vacuolar protein sorting 13 homolog A)
- CNOT12 (CCR4-NOT transcription complex subunit 12)
- SINHCAF (SIN3-HDAC complex associated factor)
- TAF1D (TATA-box binding protein associated factor, RNA polymerase I subunit D)
- RPL37A (ribosomal protein L37a)
- SUZ12 (SUZ12 polycomb repressive complex 2 subunit)
- SYNE2 (spectrin repeat containing nuclear envelope protein 2)
- BPTF (bromodomain PHD finger transcription factor)
- TTC17 (tetratricopeptide repeat domain 17)
- RPS12 (ribosomal protein S12)

Decreased expression (100):
FTH1, TPT1, GAPDH, PTMA, ST3GAL1, ATP1B1, CYP3A5, LAMA4, NDRG1, EPS8, BAIAP2L1, LYZ, CD55, FNDC3B, LMO7, FRY, SLC45A4, SMAD3, PABPC1, RAB7A, PITPNC1, SLC7A1, TRPS1, WASF2, S100A10,
ERRFI1, TMSB10, SEPTIN9, PTPRK, B4GALT5, PGK1, GMDS, KRT19, CTBP2, PIAS1, MMP7, DIAPH2, ACTN4, ACTG1, KRT8, ZSWIM6, CCSER1, TMEM123, NFAT5, FOXO1, TMEM65, ARHGAP32, LRRFIP1, NT5C2, LDHA,
CD2AP, KMT2C, CAPN8, ABHD2, ANXA2, SPRED2, RPS24, WWC1, FLNB, WNT2B, RAB10, ID1, SULF2, PERP, HMGA1, PKM, STAU1, PPARD, ABCC3, PARD3, CNOT2, MYH14, RPLP0, CA12, PICALM,
S100A6, EIF3H, IGF2BP2, CLTC, SLC38A2, ABTB2, NTSR1, PYGB, TM9SF3, MGAT5, TJP2, PCED1B, PRR5L, ASPH, EPB41, IQGAP1, LPIN2, NTN4, GCNT3, SLC12A2, PPARG, ITGA6, DGKH, SERPINA1, BCL2L1
